Set: GPX4
Organism: Homo sapiens
Source: Harmonizome dataset CM4AI KOLF21J CRISPRi Gene Perturbation Atlas
Set type: gene perturbation
Association: gene-gene perturbation associations by differential expression of gene A following perturbation of gene B
Measurement: gene expression by RNA-seq
glutathione peroxidase 4. This gene encodes a member of the glutathione peroxidase protein family. Glutathione peroxidase catalyzes the reduction of hydrogen peroxide, organic hydroperoxide, and lipid peroxides by reduced glutathione and functions in the protection of cells against oxidative damage. Human plasma glutathione peroxidase has been shown to be a selenium-containing enzyme and the UGA codon is translated into a selenocysteine. The encoded protein has been identified as a moonlighting protein based on its ability to serve dual functions as a peroxidase as well as a structural protein in mature spermatozoa. Through alternative splicing and transcription initiation, rat produces proteins that localize to the nucleus, mitochondrion, and cytoplasm. In humans, alternative transcription initiation and the cleavage sites of the mitochondrial and nuclear transit peptides need to be experimentally verified. Alternative splicing results in multiple transcript variants. [provided by RefSeq, Jan 2014] (NCBI Entrez Gene Database, 2879)

Increased expression (215):
PGM5 EIF4E1B BIRC3 UTS2B ABCB11 BMX COL15A1 TNFSF15 CDKN2B DIRAS2 TAL2 ADGB PNMA5 FOXL1 BOLA2B CFHR3 MYO7B CARD18 OR52H1 RXFP2 CTRC ENTHD1 CD1C ATG9B CNTNAP4
NRROS POSTN PRDM16 KHDC1L TNFSF4 PRR29 NR4A3 KRTAP5-9 PANO1 IL23R SMCO1 NT5E CRYGA CRYGB TRPV5 GNAT3 ARRDC5 USP13 RLN3 DLL4 GNRH2 LRRC61 NAA11 FAM81B OR9H1
ELFN2 HTRA4 STMN4 SLC2A7 RSPH4A CYP2C9 ANO3 WDR64 PAPOLB SELE ATP5ME STYXL2 TEKTL1 CIMIP2A SPDYE8 IRF2-DT CFAP276 GARIN6 CIROP ANKRD40CL ALPG TMEM40 HTR3B CLDN2 PTPRH
OAS1 NKX2-5 IFITM2 FRMD7 FAM3D ZNF98 NRN1 MAGEB6 C3orf80 C1orf162 TAF1L TRPA1 HNF1B COX8C TAS1R2 OPN5 PPM1B CELA2A OVOL3 SRPX2 SPZ1 TPSB2 AKNAD1 MUC13 MUC15
ALOXE3 CCL18 VWA7 CDRT15L2 GLT1D1 TMEM207 AKR1B10 IGFBP1 EFCAB9 HHLA2 HHATL OR9A2 CPSF4L KLF1 ZNF843 HK3 ZNF112 ERVV-1 POU4F1 SERPINB8 MEIS2 GJB6 CCNA1 WNT2 RIIAD1
ALDH3A1 CLEC1A LY96 ZC3H12D CLEC9A CTSF SOSTDC1 UBXN10 CD28 SH2D1A GCNT3 KRT17 PXT1 CD8B TCN1 HS3ST6 KIF15 ADGRF1 RORC EXOSC8 TEX38 OR1B1 GHRH TAS2R46 RHAG
GPT NGB ASGR1 R3HDML ADRA1B PRG2 WNK4 RTN4RL1 SLITRK1 NPC1L1 DBH KCNG1 SMARCE1 CAMLG PLRG1 NKAIN3 EEPD1 RPP38 MRPS18C NRXN1 ERI3 APP TUBB1 SERBP1 POLR1F
ATP1A1 ZBTB11 GOLGA6C DYDC1 KLHDC8A RAD51AP1 PDE10A EOGT RBM42 TMEM80 FAM184B FAM184A C6orf120 ARF6 DOLPP1 MIF MAP3K11 MZT2B ZSCAN26 GVQW3 PDSS2 DNAJC14 ZNF410 KTN1 KHNYN
IL13RA1 PMPCB CDO1 ZNF507 AKT1 ST6GAL1 TEKT3 TIPE3 ZNF74 NEK11 SMAD3 RHOJ PYGL ATG4D SLC35F5

Decreased expression (105):
TRHR, GPX4, HEYL, RAB36, PADI4, RGPD5, KCNH1, USP32, SFN, ANKRD33, ZNF471, PAG1, FBXO36, LRRC73, ATF7IP, MRPL32, SCG2, AGTR1, SPAAR, SLC16A12, NXPH4, MAGEA4, SVEP1, LRRC37B, GABRA4,
KCNMB1, ITK, DIMT1, AP4B1, DQX1, CD27, TCAP, KLK6, SLC22A24, GRIN3A, KCNA2, ARHGAP40, CEND1, WDR49, ZPBP, LYG2, HSD11B1, BTNL2, BLTP1, LDB2, GPC1, LZTR1, TMPRSS11D, HS3ST5, ATP5MK,
CASTOR2, HCST, SP140L, MISP3, DDB1, IL15, ID3, PRAM1, RAF1, CCDC32, USP2, KLHL17, SOCS1, RIPK2, SELENBP1, RNASE1, PREX2, MIPOL1, ENG, RAB5A, ZBTB33, TMEM200C, MAP4K2, SMIM38, RXFP1,
DERL3, CCDC170, ZNF469, PRXL2C, CAPN15, MAN2C1, YY2, MRTFA, ETFBKMT, GRM3, ZNF417, HEATR3, SPIN1, SYPL2, MMS22L, PRDM5, GPC6, TOGARAM2, GCH1, SACK1E, GLYR1, ICMT, DNASE1, PHF20, TMEM201,
MYL6, SREK1IP1, TLK2, CAPN13, AIM2
